Gene set: SLC7A6OS
Species: Homo sapiens
Database: Harmonizome dataset CM4AI KOLF21J CRISPRi Gene Perturbation Atlas
Description: solute carrier family 7, member 6 opposite strand.  (NCBI Entrez Gene Database, 84138)
Set type: gene perturbation
Association: gene-gene perturbation associations by differential expression of gene A following perturbation of gene B
Measurement: gene expression by RNA-seq

Increased expression (347):
LRFN2, GLT8D2, TEKT3, KCNE3, SYNE1, MYOZ3, PTPN9, SMAD7, HSD17B2, HTR2C, HPSE, DOK3, ANTXR2, ABCC10, PLAC8, CCDC191, DRICH1, RPH3AL, ACRV1, SNX33, ITGA6, SAYSD1, TMEM140, ATP2A3, FOXRED2,
ACP7, KBTBD11, PTRH1, RPF1, KLK1, ARMCX4, MN1, ACSBG1, ZBTB39, AP5S1, ASB7, COMMD4, SUPT20H, ETFRF1, ZNF528, TTLL3, TRIML2, AP1S1, ARF3, FHOD3, CPT1A, PIGB, PPP1R9B, DPF3, KLRD1,
PPP1R1C, TINCR, TAS2R30, IGFBPL1, ZNF492, JAG1, PI15, ZNF205, NECAB3, GRHL3, PDE6G, ZNF19, PLXDC1, TMEM26, THAP3, CDKN2D, DCUN1D3, ZNF554, TDRD5, TMEM74, SH3RF3, TMEM217, MOGAT3, EHBP1L1, CR1,
TTLL9, MCOLN1, TRIM47, PLK3, DAAM2, TTC6, RASSF6, ZNF555, ADAMTSL3, SLCO4C1, GHRL, NINJ2, TRIL, RAB3A, ESRRB, XKR9, LBR, MID2, FBXO4, FAM184B, SCAF8, TRIM72, ARHGEF19, TNFAIP3, FMN2,
RASSF5, SLC71A1, ACER1, HTRA3, ACTA2, TBC1D3L, LPIN3, APOBEC3D, TMPRSS9, NBPF15, LOC107986837, NOSTRIN, GPR37L1, IMPG2, F5, HSPA12B, CLVS1, MYH3, SLC7A10, WASHC5, HACL2, CIMAP2, HEMK2, SMIM47, MAP3K4-AS1,
RAMACL, ALKAL2, CCDC200, FNDC11, MARCHF9, WASHC1, CCDC163, CFAP210, SEPTIN4, IRAG2, BEST2, LRRC70, RAB11FIP5, GCAT, TNFRSF1B, TRIM61, TLE6, LARGE2, ARL5C, PTPRS, OR1F1, ACHE, OAS3, THUMPD3, SLC35D3,
RBBP7, ZNF175, ZBTB10, COL6A3, LDHAL6B, SPAG7, EXPH5, PPM1J, TCF24, SLC12A5, RASAL1, MYH11, HBQ1, GPR180, FAM174A, KCNAB1, PPIL6, PRKCA, STXBP4, PTP4A1, ZNF597, LGALS3, ONECUT2, SLC6A16, FAM177B,
SLC47A1, BAIAP2L2, TMED7, CDH18, CBX7, TNFRSF25, KRTCAP2, GABRR3, HCLS1, ANKFN1, CRHR2, XK, IL1A, FOS, IL20RB, TMEM68, MIEF2, CMTM2, NBPF3, MPZL2, CCDC158, UBFD1, TMEM132A, ARHGAP27, CALCRL,
ZNF701, ANKRD6, SYNC, TNN, GRK4, RTBDN, KLF9, LHFPL1, PCDH17, DENND1C, NAT2, ERVV-2, GPR146, SERPINB4, KCNA7, ABI3, ARHGAP40, TM4SF19, CNR2, UNC5C, PLA2G6, NICN1, EVI2B, DLEC1, UPK1B,
NR1D1, ADGRL4, RIBC2, RMND1, CALB1, P2RX2, ZFP92, KLK8, MXRA8, PDCD1LG2, GDPD4, RNF208, DYNLT3, ZNF513, INPP1, POGZ, CISH, LYPD3, PDHA1, HSPA4L, ITGA3, GRM5, NLRP7, SCTR, ZNF804A,
ZNF804B, AHSG, ALG11, MMP16, OR52A1, NWD2, CPTP, PPP1R3D, FRMPD4, CAPZB, NEFH, NRG2, LTBR, OR5A1, IL18BP, TMEM184A, ZNF488, RHOB, DGKG, CD34, AXIN1, TRIB3, SSPN, RBM33, DCLRE1C,
OTOGL, KISS1R, NOS3, TMX3, JUN, AMER2, SP100, SNX15, CD248, TPH2, CACFD1, ACKR4, ACSM3, CLCN2, RPRM, ARL15, TESK1, THSD1, SLC22A9, EIF3CL, DNAAF3, ZBED8, FOXO3, TRAM1L1, ARL6IP1,
TAOK1, CADPS, THAP12, GPATCH2, RACGAP1, SETD2, TAF15, ITSN1, ANKRD12, OTUD7A, PPP1R16B, CRNKL1, CPS1, ERC1, SPHK1, TRIM41, DCHS2, FAM89B, CUBN, ZNF527, PDGFRL, MYO1C, PDE1C, HYAL1, PLEKHH2,
LNX1, TBC1D10A, ARHGAP28, GALK1, ACTRT3, UCHL3, PNPLA5, ZNF497, MNMIP1, ZNF23, DLST, C16orf54, NFKB2, PMFBP1, CDH4, NCOA3, CCDC71, PRKCE, KIF3C, ZFP36L1, CMIP, MACF1

Decreased expression (177):
SGSM1, CAMK4, NUDT22, PKHD1, ARHGEF1, RRP7A, ZNF85, INTU, LENG8, CBX6, GPR19, COLGALT1, MED23, TRAM2, USO1, ACAD10, ZCCHC4, AGBL3, DELE1, KATNAL1, AP4M1, SLC2A4RG, HMGB1, TBXAS1, ST14,
TXNDC11, CCDC82, VLDLR, OCEL1, CDA, ARL14EP, TTC33, MUL1, TSPYL4, MAN1B1, IFI30, HINFP, OTULINL, TOR1B, PER1, MBTPS2, ZNF518B, UBL4A, SPRED3, NRDE2, EPHB6, ANGEL1, TSPAN13, DNER, LANCL2,
OSBPL8, PPP1R8, PPT2, CCDC148, THAP2, MARCKSL1, GCSH, CCT5, PDCD2L, CPNE2, ORAI3, ADCK1, IDH2, NPM1, CD44, VWCE, ANKRA2, SNRPE, FASTKD3, PELI2, ANO7, PTPDC1, NTS, RTL8C, WDCP,
TCEAL9, ATOSB, HROB, SHOC1, SRPX, CD320, ALDH4A1, DTL, GORAB, SRSF2, PIGX, AKAP17A, CAPN15, TMEM98, RPS10, RPS18, POLR2M, TOR3A, ZNF571, ECI1, QTMAN, NR1D2, CHURC1, PCMT1, VPS25,
TBC1D19, HSD17B11, PLBD2, GANC, RGS12, SRRM1, ENDOV, AS3MT, CLP1, SFI1, XG, WBP4, ZNF334, GCNT4, SCHIP1, ENO4, TSPAN11, SNRPD1, MARK3, KCTD14, RFFL, BCL2L12, ZNF510, RRM2, GADD45A,
COPS6, MRTO4, EXOSC5, SLC19A3, SGIP1, TTC9, R3HCC1, DBNDD2, DBNDD1, ASS1, INTS3, CFAP57, SLC43A1, GPR107, DNAJB5, PRRX2, ELK4, RTN4R, GTPBP8, MXD4, NDUFB7, CCDC39, PIAS3, ZNF764, TOMM5,
TSPAN2, SLC39A3, RBAK, SLC25A46, SERTAD3, SETD9, LMTK3, UNKL, ANKS6, HSPD1, MTMR14, ICA1, ZNF521, FABP5, H3-3A, BLM, CRLF3, RPL27, UBE2D2, SIN3B, ATL1, NKAP, UQCC4, LSM5, PRDX1,
DTWD1, PHF5A
